Organism: Homo sapiens
Source: Harmonizome dataset Tahoe Therapeutics Tahoe 100M Perturbation Atlas
Set type: drug perturbation
Association: gene-drug perturbation associations by differential expression of gene following drug perturbation
Measurement: gene expression by RNA-seq

Increased expression (100):
GAPDH COL6A3 FTH1 MT2A LOC112694756 MAP1B SDC4 TTC3 PDIA3 ECE1 HLA-A GOLGB1 COL6A2 TOP1 MSN PTPN12 ZBTB20 MYH9 HSP90B1 SLC4A7 PDE4D ITGA5 HILPDA CLIP2 GPBP1
ACTN1 PTGES2 SPARC PDXDC1 HNRNPA2B1 HDAC9 PKM SMURF1 RND3 CDK6 PMM2 SMTN PCBP2 HNRNPC SPTBN1 RPS8 RAB1A ANLN HLA-B SEPTIN9 RAB22A P4HB ASXL1 TGFB1 HSP90AB1
PHLDA1 PDIA4 UBA6 CKAP5 NKD1 ANKRD17 SERPINE1 FNDC3B ERC2 NUFIP2 FN1 PABPC1 DPYSL2 SETD5 PHF14 ITFG1 ARL6IP1 COG5 ZC3HAV1 ADM ACTR2 COL4A1 CNOT1 CDH13 ENO1
TLN1 HUWE1 SEC31A MAP4K4 SH3GLB1 TPI1 ATXN1 SMAD4 FLNB DNAAF9 COL6A1 NCOR2 PDLIM5 SCFD2 IFIT2 SPTAN1 MYADM NUMB USP34 SLC25A51 N4BP2L2 ASPH WAC ANXA2 COG6

Decreased expression (100):
HSPA5, TIMP3, TMSB10, SERPINE2, ATP13A3, KCNMA1, PRELID2, COL1A2, IGFBP3, ROBO1, GBE1, HIF1A, AUTS2, CALD1, UBE2H, NAMPT, TENT5A, ABCA1, ERO1A, RAI14, HIBADH, FAM13A, SLC16A1, CALU, SSBP2,
PGK1, YWHAZ, DPYD, MORF4L2, ELF2, TRIO, ZNF395, FAM20C, GLIS3, CXCL8, TPT1, PAN3, GPRC5A, NIPBL, HYCC1, SLC2A1, HOOK2, IFRD1, MARCHF6, SLC8A1, DENND4C, ELL2, GLIPR1, ZNF292, THBS1,
SLC6A6, SEMA5A, MEF2A, DLG1, RYK, PHF21A, TANC1, LUC7L2, RPS12, P4HA2, FTL, ANKRD12, CNOT2, LCOR, GOLGA4, KANSL1, CTNNBL1, CYP1B1, DYNC1I2, ANKHD1, KAZN, WTAP, MATR3, RPL34, KMT2C,
DHX34, DYM, BBX, CDC73, COL5A1, APBB2, GNAI3, TMEM41B, DKK3, PEG10, TFPI2, RPS24, DNAH11, IMMP2L, NDFIP1, SH3RF3, ZMYND8, GORASP2, CSNK1A1, TPM1, SOD2, RPL36, MED13L, COL3A1, PDPK1

Gene set: Esmolol (hydrochloride)_SW 1088
Esmolol (hydrochloride) perturbation in SW 1088 cell line (Tahoe Therapeutics)
